K562 SELISISTAT 10UM 24H
Homo sapiens, Enrichr library Sciplex Drug Perturbation Signatures 2025

Set type: genes differentially expressed after treatment with a drug or compound
Resource: https://jaspar.elixir.no/

Up-regulated or higher (500):
ABHD5 ACBD3 ACER3 ACSL1 ACYP2 ADPGK AFF4 AGO1 AIMP2 ALG8 ALKBH5 ANAPC16 ANK1 ANKRD52 ANO6 ANTXR2 ANXA7 APLP2 APPBP2 ARHGAP24 ARHGEF2 ARID2 ARIH2 ARPC3 ASXL1
ASXL2 ATAD2 ATF5 ATG2B ATM ATP11B ATP2A3 ATP5F1B ATP5PB ATP6V0A1 ATP9B AUH BABAM2 BACH2 BCLAF1 BDP1 BICD1 BPTF BRAF BRINP3 BRIP1 BTBD9 CALM1 CAP1 CBFB
CCAR1 CCDC12 CCDC6 CCDC91 CCNB1IP1 CCNI CCT2 CCT8 CD53 CDC23 CDC25C CDC27 CDC37 CDK6 CDKAL1 CENPF CEP350 CEP85L CEP95 CFAP36 CFLAR CIAPIN1 CKAP5 CLASRP CNIH3
CNOT1 CNOT6 CNTNAP2 COL6A3 COMT CORO1B COX4I1 COX6C CPED1 CPPED1 CSE1L CSMD1 CSNK1A1 CTCFL CUX1 DARS1 DCAF15 DCAF6 DCBLD2 DENND5B DESI2 DHDDS DNAH14 DNAJC16 DNAJC5
DNAJC7 DNASE1 DST DTNBP1 DYM DYNC1LI2 DYRK1A EEA1 EEF2 EEF2K EHBP1 EIF3I EIF4G3 ELAPOR2 ELOF1 EMC7 EP300 EPB41 EPS15L1 ESRRB ESYT2 EVI5 EXOC4 EZH2 EZR
FAF2 FAM178B FAM193A FARS2 FDPS FLNA FLOT2 FLVCR1 FNBP1 FOXP1 FRS2 GALK2 GALNT5 GANAB GAPVD1 GATAD1 GATAD2B GEMIN5 GLG1 GLYR1 GMDS GNB1 GOLGA1 GOLGB1 GPATCH8
GPBP1L1 GRB10 GSTO1 H3-3B HADHA HAUS2 HBA2 HBG2 HERC4 HIRA HM13 HMMR HP1BP3 HPCAL1 HS3ST3B1 HSP90B1 HSPA5 HSPA8 HUWE1 IARS1 IL16 IMMP2L IPO9 ITGA5 IWS1
JAK2 KANSL1 KARS1 KCMF1 KCNH2 KCNK5 KDELR2 KIAA0232 KIAA0319L KIAA1958 KIF14 KIF18B KIF2A KMT2D LANCL2 LAPTM4B LARS2 LATS1 LCORL LONP2 LRBA LRPPRC LRRC4B LTBP4 LYRM2
MACF1 MACROD1 MAP1B MAP2K1 MAP3K5 MAPK6 MAPK8 MARCHF7 MBD4 MBOAT7 MBTD1 MCAM MCM4 MCPH1 MDM4 MECP2 MED13 MED13L MED28 MFSD11 MIB1 MICALL1 MIER1 MKI67 MKNK2
MLEC MLLT10 MND1 MTA3 MTBP MTDH MTHFD1 MTHFD1L MTOR MYADM MYO18B MYO3B NAA11 NCOA6 NCOA7 NEBL NFATC2IP NFATC3 NIBAN1 NIPBL NOL10 NOL7 NOL8 NR2C2 NR6A1
NRIP1 NSD2 NUCKS1 NUP153 NUP62 NUP98 OARD1 OGDH ORC3 P4HA1 P4HB PA2G4 PAFAH1B2 PANK3 PBRM1 PCMTD1 PCNT PDE3B PDE7A PDHX PDLIM7 PDPK1 PDSS2 PGK1 PHF19
PHF20 PHF21A PHIP PI4KA PIAS1 PIEZO1 PIP5K1A PLEKHA8 PLEKHM2 PLOD3 PLSCR1 POC1B POGZ POLK POM121 POU2F1 PPP1R12B PPP2CB PRAME PRC1 PRDM2 PRDX5 PRELID2 PRKAR1B PRKCB
PRNP PRPF40A PRPSAP1 PRRC2B PRRC2C PSMA5 PSMA7 PSMD11 PTCD3 PTPN7 PTTG1IP R3HCC1L RAB10 RAB11FIP3 RAB5A RALA RAP1A RARS1 RBBP6 RBL1 RBM15 RBM28 RBM39 RBM6 RHEB
RICTOR RMDN3 RNASE3 RNF149 RNF213 RNF216 RNF41 RPL13A RPL23A RPL27 RPL5 RPL6 RPLP1 RPS16 RPS25 RPS6 RPS6KC1 RPS9 RSF1 RSL1D1 RSRC1 RSRP1 RTN4 S100PBP SAMD4A
SAMD8 SCAF11 SCAP SCN9A SDHC SEL1L3 SEPTIN11 SEPTIN6 SERPINA2 SETD2 SF1 SF3B3 SFMBT2 SFSWAP SFXN1 SHLD1 SHMT1 SIRAL2 SKP1 SLC20A1 SLC23A1 SLC25A2 SLC26A2 SLC7A5 SLF2
SMAP2 SMARCA5 SMARCC2 SMC4 SMCHD1 SMG1 SMYD3 SNRNP200 SNX9 SON SORT1 SP3 SPC24 SPIDR SPIRE1 SPPL2A SPTA1 SRRM2 SS18 ST3GAL2 STAT3 STAT5B STEAP1B STRN STRN3
SUGP2 SURF4 SYNRG TAF12 TAF15 TAOK3 TARS1 TBC1D23 TBC1D5 TBCE TBCK TCERG1 TCTN3 TET3 THADA THRAP3 THRB TLK1 TLK2 TLN1 TMEM131L TMEM245 TMEM87A TMSB10 TNFAIP8
TNIP1 TOP1 TOP2A TP53BP1 TPX2 TRA2A TRAP1 TRIM27 TRIM28 TRIP12 TRPC1 TRRAP TTBK2 TTC27 TTLL10 TUBB TYW1B U2SURP UBC UBE2D3 UBE3C UNK UPF2 USO1 USP22
USP47 USP48 USP6NL UTP20 VASP VCP VDAC2 VEPH1 VIM VKORC1L1 VMP1 VPS26A VPS72 VWDE WARS1 WDR20 WDR43 WDR70 WDR82 WSB2 WWOX XIAP XPC XPO1 XPO4
XPO7 XRCC6 XRN1 YARS1 YEATS2 YES1 YTHDC2 ZBTB35 ZBTB40 ZC3H18 ZC3HAV1 ZCCHC17 ZFAND3 ZFR ZKSCAN1 ZMYM4 ZNF107 ZNF292 ZNF3 ZNF33A ZNF445 ZNF566 ZNF609 ZNF638 ZNF782

Down-regulated or lower (498):
UBE2J2, DAPK1, UBR1, ALG3, CLOCK, BCAS3, DOCK11, NR3C1, IPO7, ASPM, POLA1, PRKAR2B, FBXL13, AIG1, SSB, DNAJC6, BAZ2B, SERINC1, GFOD1, CLASP2, BCCIP, CNKSR3, NCKAP1, EIF4B, SPATS2,
DIP2B, PLCL1, WDR76, NAA25, ARHGAP21, DERL1, SZRD1, B2M, UBE2Z, TUT4, YY1AP1, PSMB3, PSMB7, FGF13, FAF1, CBFA2T2, ADAMTS3, SPAST, SCAF4, RPL19, FBXW8, B4GALT5, KIF21A, RORA, SPRED2,
WRN, NOL9, VPS35L, USP9X, R3HDM2, TCAIM, NALF1, TNFRSF10A, SIL1, EIF2A, SNX25, SRSF4, AMBRA1, DSCAM, CEP170, QSOX1, JARID2, RAB2A, GGNBP2, SUSD1, ZMYND8, SCAI, ZNF280D, MARK3, ADAM17,
TGFBR3, COG7, ENOSF1, DIAPH1, RNF168, EIF3K, PDZD8, ZNF276, MSN, CLASP1, MAML2, EMC8, FUCA2, ABCC4, ATP6V0A2, TNRC6B, ARFGEF1, HDGF, SRPK1, RPS8, FASTKD1, MTMR1, DCAF5, TMCC1, OTUD7B,
USP45, KTN1, UGGT1, PTPRC, STAU1, SPG11, BCKDHB, BMPR2, KMT5A, KIF13A, SEMA3A, KMT2C, LYRM7, TIMP1, KLHL22, DYNC1H1, STIM2, WDFY2, NCAPD3, RAP1B, KDM7A, CD2AP, ARMC10, HEATR1, PDXDC1,
MVD, AUNIP, GPC5, AGPAT5, ATP2B1, PDE8A, TAF1D, ARID1A, GAPDH, MAN2A1, PTK2, USP15, AHCTF1, RHOH, ANP32A, STIM1, SLC2A13, DLGAP3, PPIP5K2, SRSF10, LTN1, AP3B1, SLC25A1, SLC12A6, FAAP20,
CCDC137, TULP4, MAGT1, NFIA, RCL1, ZFPM2, PIK3CA, ABL1, ANKRD17, BRWD1, UBE4B, H4C8, ARL5A, SSR3, SNX10, CDC42BPA, NCALD, USP14, MTHFR, LARP1, DOCK9, UBE2E1, CCNL2, EML4, PSMB2,
HNRNPU, SSBP2, WSB1, PICALM, NAV1, RNF138, ZNF627, TRIM24, TNFRSF8, PITPNB, KYAT1, REPS1, SCD, PHF14, SLC25A17, PCDH9, RB1CC1, UBE2H, PTPN1, PUS7, AHI1, KRT8, ANO10, EPRS1, SETDB2,
SLC25A37, HNRNPA3, SMAD5, ANK3, SGMS1, ECSIT, DDI2, PTPN12, KIFC3, CEP192, BTBD1, PNPT1, NEK1, CRPPA, CELF1, PDPR, DIAPH3, ATXN7L1, VCPIP1, ANKIB1, GSTP1, TBC1D4, MACC1, SMURF1, GALNT15,
POLG2, TPR, ADAM10, PPP2R2A, PRKCA, DNAJC1, PKN2, ARHGAP6, DBT, SLC31A1, PACS1, RPS19, ERBIN, GFPT1, CELF2, ARID1B, UBE3A, EXT1, ZNF148, MAPK1, CR1L, STT3A, CRK, FRYL, R3HDM1,
BMS1, CERT1, JMJD1C, CHD4, ELL2, ZMPSTE24, UBE2K, NGLY1, NUFIP2, ARHGEF12, CORO2A, MAPK8IP3, ACSL4, WAC, SOX6, DAAM1, MBNL1, RMND1, CCDC14, XPR1, MARCHF6, ADD3, ATF7IP2, WWC2, ERCC8,
DIP2A, ZNRF1, TRIM66, LYN, SPTBN2, MANBA, SLC25A15, SSR1, POLR3A, PEX14, AOPEP, PTPRR, BMPR1A, PDLIM5, AFG2A, RCOR3, ACACA, CYRIB, FAM168A, DGKH, EPN2, RPL38, RHOA, ARID4B, AFDN,
FBXO17, KAZN, HNRNPF, SRPK2, RAB7A, RSL24D1, CDK17, SERBP1, AK1, KAT2B, MMAB, LDLR, MAGI3, SLC1A5, VPS13B, KMT2E, SMAD3, TMEM131, SESN1, PROC, USP32, TOP2B, ADGRV1, HNRNPR, RAC2,
FBXO11, SATB2, CUL5, NUSAP1, AGO2, SPTLC2, AP1G1, FBXW7, NPHP4, MYO1D, CBFA2T3, UBR3, PISD, CHST11, ENTPD5, REV3L, GGA1, NT5DC3, RREB1, PRDM10, PRR14L, RAB11FIP1, RIC8B, FKBP5, SMARCA4,
BBX, ANKRD28, MUSK, UBR5, GDF15, NDUFB9, FOXK2, RBM20, ENSA, ST8SIA6, ZHX3, BAZ1A, PLEKHB2, RBM23, CCDC138, GPC6, LARP1B, AHDC1, DNAH8, INTS1, PRR16, TBL1XR1, FGD6, MAPK14, MSMO1,
CMIP, FOXN2, DDHD1, ITFG1, KNTC1, MEIS2, LIMS1, PPP2R5E, HIPK2, PELI1, CLTC, RASSF3, RPL7A, BIRC6, FOXO3, CRKL, KLF1, TEC, ARHGAP11B, TRIM11, DSG2, RUFY2, EXOC6, WASF2, BMP2K,
GTF3C2, PTRH2, RPL22, SLC39A11, TNIK, TTC17, ABCA7, ZNF326, ANAPC5, GART, CNOT4, TSC22D4, NFYC, TOMM70, YWHAG, GOLM2, ZDHHC20, PRKAR2A, NAP1L1, GGA3, TNPO1, KIF1B, PKM, PFDN1, PPP2R5C,
GABRE, SOAT1, COP1, AGFG1, FAM168B, DNM2, IQCB1, CCM2, PSME4, PLOD1, PTMS, RBBP8, HBE1, GDNF, TPM4, GAN, TMEM168, TACC3, P3H1, MED15, MLXIP, EIF3A, ZDHHC14, NT5DC1, ZNF83,
ARL15, PRPF38B, HIVEP1, RCC2, KDM2A, CENPP, FTH1, SET, QKI, ATAD2B, FAM222B, CCDC57, SLC25A21, KLHL20, EIF5B, CREBBP, RBM19, ARHGAP18, TMEM135, MRE11, POLE2, PCSK7, SLC6A4, LRP12, FAM162A,
PAPOLG, TRPC4AP, FTL, ASAP1, ACTN4, LRRFIP2, MAST4, YTHDF2, GIPR, CREB3L2, ATP6V0B, STON2, RCSD1, AP2B1, DAD1, EFTUD2, HSPG2, GFM2, CASP8AP2, RPSA, SIPA1L1, TM9SF3, EEIG2
